Gene set: Genes Up-Regulated In Expression In Cerebellum Of 24 Mon Ataxin-2 KO Spinocerebellar Ataxia 2 Mice GSE55177
Species: Homo sapiens
Database: Enrichr library HDSigDB Human 2021
Study: GSE55177
Set type: gene signatures collected for Huntington's disease research
Resource: https://www.hdinhd.org/

Genes (221):
SPTBN1, CWC22, UBE3A, EIF4G3, ABI2, CBLB, ALB, OCIAD1, FRY, SPIRE1, ARPP21, PPP1R16B, OGA, ARFGEF1, RTN4, PHIP, ZMYND8, PPP6R3, TRMT9B, C2CD5, ISOC1, DEPDC7, RWDD3, ZNF266, GCNT1,
MYCBP2, FAM53B, PRXL2C, TRPM3, CEMIP, ABHD1, TMCO6, TLK2, PDE4DIP, TRPS1, ZNF562, STRN3, PLA2G4E, ZZEF1, TANGO2, S100PBP, PPP4R3A, TRIM2, SRRM3, ARHGAP21, RBM39, PHF21A, RBM6, RAPGEF6, KANSL1,
CDON, MAGI1, CNTN2, GRIK2, ATF7IP, EPHB2, EPB41, SORBS2, MMP2, ZKSCAN3, MSI2, PAN3, COL3A1, NOS1, CABCOCO1, PRSS35, EP400, GBP2, LPP, KDELR2, SF3B3, DCUN1D1, CLDN5, FUT8, TMCC1,
SSBP2, CBFA2T2, ZWINT, CYP3A43, CHI3L1, CLPX, SEMA6D, TCF12, NKTR, DCTN4, BLOC1S6, HMCN1, ELMO1, RNF10, ALDH7A1, ATP10D, SCHIP1, BTBD7, POLB, ANKRD13C, FTO, RBM18, TTC3, ZNF561, SGIP1,
CNMD, FABP7, NRXN1, CSNK1A1, AP4M1, JAG1, TMEM87A, CACNA1A, FABP1, EPB41L1, PAIP1, DTNB, ANK3, NEURL1, NEDD4L, SSR1, RIF1, NCBP3, MTTP, VAT1L, NAV2, MRLN, CUX1, DOCK4, PHF6,
SPAG9, SERPINA3, FAM32A, SRC, FBXW2, NADSYN1, STK35, SRSF2, SACM1L, AEBP2, RUNX1T1, ATP2A2, KCNQ1OT1, MOSPD3, AIRN, TRPM7, RERE, APOA1, COX18, CAMTA1, EPB41L4A, OSBPL3, CBFA2T3, TNIK, FBXW11,
TOX3, BRAF, CALD1, RAB1A, TTC28, HMBOX1, ARHGAP5, RBM5, DLC1, FAM168A, ACTA2, IQCJ-SCHIP1, CAB39L, MED15, KIRREL3, ECE1, DCLK1, NCAM1, NSF, PEX1, MBTD1, ZSCAN29, DLGAP1, GAK, CAMK2D,
SERPINA1, GBP3, FOSL2, CLIP1, PAK5, RAB39B, MTSS1, LSM1, NTNG1, PCDHGC4, PTEN, TUT4, ELOVL7, RBM45, LRRC4C, MAP2, GALC, DNAAF9, CXCR4, CD47, MYLK, CKAP5, CGNL1, RLF, ZFHX4,
PDE4D, SYT1, KANTR, PXDN, DDX50, FAM227B, MEIS1, GBP1, ADAT2, ZKSCAN4, MECR, RABGAP1, CYP3A5, SPECC1L, ZMIZ1, CAMK4, OLFML1, ENAH, KDM2A, STOX2, ZFR
